Gene list: Trametinib (DMSO_HCT15
Species: Homo sapiens
Database: Harmonizome dataset Tahoe Therapeutics Tahoe 100M Perturbation Atlas
Description: Trametinib (DMSO perturbation in HCT15 cell line (Tahoe Therapeutics)
Set type: drug perturbation
Association: gene-drug perturbation associations by differential expression of gene following drug perturbation
Measurement: gene expression by RNA-seq

Increased expression (100):
CANX, EEF2, GFPT1, P4HA1, TAF15, KMT2C, ZNF292, PCBP2, YEATS2, PRELID2, DSPP, OGA, IMMP2L, GOLGA4, EEF1A1, CSDE1, N4BP2L2, SLC7A11, ASNS, SCD, TENM3, DSCAM, AKAP9, NEBL, MTHFD2,
HNRNPA1, HELZ, CDK19, PIK3C2A, B2M, PLOD2, FHIP1A, ANKRD11, MYH9, ARHGEF12, EPRS1, UBR3, RAD51B, PTEN, GIGYF2, MBNL2, HERC3, TNRC6A, SMG1, YME1L1, CALR, TMF1, UBR5, KMT2E, GANAB,
XPOT, CNN3, FTH1, TRA2A, EPB41, HSP90B1, PHC3, MAP4, MED13, SRP54, OGT, AARS1, PABPC1, SHROOM3, GYS1, PHF21A, HOOK2, YTHDC1, MYL6, WAC, CNOT1, APLP2, SCARB2, ZNF148, WDFY3,
MAP3K2, MON2, TTC3, KDM6A, PCCA, ZNF451, PGM3, RAB1A, MLLT3, ZZZ3, TMTC2, SREK1, TBC1D4, INSIG2, APOL2, RBM39, CTNND1, FNDC3A, YARS1, REV3L, UTRN, ANKRD12, LUC7L2, ADAR, PNISR

Decreased expression (100):
- FAT1 (FAT atypical cadherin 1)
- HSP90AA1 (heat shock protein 90 alpha family class A member 1)
- PTMA (prothymosin alpha)
- TMSB10 (thymosin beta 10)
- ERRFI1 (ERBB receptor feedback inhibitor 1)
- NDRG1 (N-myc downstream regulated 1)
- AHNAK (AHNAK nucleoprotein)
- GAPDH (glyceraldehyde-3-phosphate dehydrogenase)
- TPM4 (tropomyosin 4)
- PKM (pyruvate kinase M1/2)
- EGR1 (early growth response 1)
- MT2A (metallothionein 2A)
- MKI67 (marker of proliferation Ki-67)
- KRT18 (keratin 18)
- TOP2A (DNA topoisomerase II alpha)
- PHLDA1 (pleckstrin homology like domain family A member 1)
- PRAG1 (PEAK1 related, kinase-activating pseudokinase 1)
- EGFR (epidermal growth factor receptor)
- EZR (ezrin)
- MCL1 (MCL1 apoptosis regulator, BCL2 family member)
- LOC112694756 (uncharaterized LOC112694756)
- CENPF (centromere protein F)
- INTS6 (integrator complex subunit 6)
- ACTG1 (actin gamma 1)
- ITGA2 (integrin subunit alpha 2)
- DCBLD2 (discoidin, CUB and LCCL domain containing 2)
- TPT1 (tumor protein, translationally-controlled 1)
- RRM2 (ribonucleotide reductase regulatory subunit M2)
- KRT8 (keratin 8)
- HMGA1 (high mobility group AT-hook 1)
- TUBB4B (tubulin beta 4B class IVb)
- POTEF (POTE ankyrin domain family member F)
- SPRED2 (sprouty related EVH1 domain containing 2)
- RAB7A (RAB7A, member RAS oncogene family)
- MGAT5 (alpha-1,6-mannosylglycoprotein 6-beta-N-acetylglucosaminyltransferase)
- S100A10 (S100 calcium binding protein A10)
- TUBA1B (tubulin alpha 1b)
- DIAPH3 (diaphanous related formin 3)
- CCND1 (cyclin D1)
- ANXA2 (annexin A2)
- FAF1 (Fas associated factor 1)
- ARF4 (ARF GTPase 4)
- CDCP1 (CUB domain containing protein 1)
- PLAUR (plasminogen activator, urokinase receptor)
- SDC4 (syndecan 4)
- SLC2A3 (solute carrier family 2 member 3)
- UBE2E2 (ubiquitin conjugating enzyme E2 E2)
- SLC38A1 (solute carrier family 38 member 1)
- FRMD5 (FERM domain containing 5)
- FLNB (filamin B)
- ASPH (aspartate beta-hydroxylase)
- KIAA1217 (KIAA1217)
- ITGA3 (integrin subunit alpha 3)
- SHB (SH2 domain containing adaptor protein B)
- ZSWIM6 (zinc finger SWIM-type containing 6)
- AGO2 (argonaute RISC catalytic component 2)
- ASPM (assembly factor for spindle microtubules)
- CADPS (calcium dependent secretion activator)
- BZW1 (basic leucine zipper and W2 domains 1)
- ARL6IP1 (ARL6 interacting reticulophagy regulator 1)
- CALM2 (calmodulin 2)
- RPS24 (ribosomal protein S24)
- SMC4 (structural maintenance of chromosomes 4)
- EHBP1 (EH domain binding protein 1)
- ASAP2 (ArfGAP with SH3 domain, ankyrin repeat and PH domain 2)
- CACNB4 (calcium voltage-gated channel auxiliary subunit beta 4)
- BACE2 (beta-secretase 2)
- TUBB (tubulin beta class I)
- MACF1 (microtubule actin crosslinking factor 1)
- HMGA2 (high mobility group AT-hook 2)
- ADGRG6 (adhesion G protein-coupled receptor G6)
- PKP4 (plakophilin 4)
- SEPTIN10 (septin 10)
- CEP128 (centrosomal protein 128)
- ABCC3 (ATP binding cassette subfamily C member 3)
- ITGB4 (integrin subunit beta 4)
- TNFAIP8 (TNF alpha induced protein 8)
- TGFB1 (transforming growth factor beta 1)
- HNRNPA2B1 (heterogeneous nuclear ribonucleoprotein A2/B1)
- SLC38A2 (solute carrier family 38 member 2)
- NFAT5 (nuclear factor of activated T cells 5)
- FHIT (fragile histidine triad diadenosine triphosphatase)
- SERPINB1 (serpin family B member 1)
- KLHL29 (kelch like family member 29)
- UGDH (UDP-glucose 6-dehydrogenase)
- CALM1 (calmodulin 1)
- FUS (FUS DNA/RNA binding protein)
- LRRC23 (leucine rich repeat containing 23)
- RPS27A (ribosomal protein S27a)
- DLC1 (DLC1 Rho GTPase activating protein)
- KLF12 (KLF transcription factor 12)
- NT5DC3 (5'-nucleotidase domain containing 3)
- HELLS (helicase, lymphoid specific)
- ANLN (anillin, actin binding protein)
- PALD1 (phosphatase domain containing paladin 1)
- HMGB1 (high mobility group box 1)
- FOSL1 (FOS like 1, AP-1 transcription factor subunit)
- PSMD14 (proteasome 26S subunit, non-ATPase 14)
- CD55 (CD55 molecule (Cromer blood group))
- CRIM1 (cysteine rich transmembrane BMP regulator 1)
